Organism: Homo sapiens
Source: Harmonizome dataset CMAP Signatures of Differentially Expressed Genes for Small Molecules
Set type: small molecule perturbation
Association: gene-small molecule associations by differential expression of gene following small molecule perturbation
Measurement: gene expression by microarray

Increased expression (100):
ABCA2, AK2, ANKFY1, APBB2, ARHGDIB, ARL2BP, B3GNT4, BCKDHB, BEGAIN, BHLHE40, BRF1, BTF3P11, C1orf159, CACNA1H, CCZ1, CDK14, CHRNA6, CLGN, COL19A1, CSPP1, CUZD1, CWF19L1, CYLD, CYP4F8, DLG5,
DOK4, EHMT1, ETAA1, ETV5, FBLN1, FCN2, FGF13, FNTB, G3BP1, GBP2, GFI1, GJB3, HIC2, HOXC5, HTR1F, IHH, IL1RN, ITPR1, KIF25, KIR2DL2, KIR2DL5A, KRT24, KRT85, LMAN1, LMF2,
LRCH4, MAF, MAK, MALL, MARK4, MBD1, MR1, MTA1, NPR1, NR2E3, OGA, OPA3, PCDH1, PCDH8, PLLP, PPP2R3B, PRAMEF11, PRDM14, PRELP, RBM12B, REM1, RGS4, RPL35A, RTEL1, RUNDC3A,
SERPINB5, SHFL, SIRT4, SLC7A1, SLC7A11, SORBS1, SPAG16, SRGAP3, STAC, TADA3, TAF1, TCP11L1, TLR2, TRPC1, TRPM2, TSPAN1, TUBA3C, TXNL4A, USP46, UTRN, VPS13B, VPS37A, XDH, ZFPL1, ZNF235

Decreased expression (100):
- ACSF2 (acyl-CoA synthetase family member 2)
- ACTG2 (actin gamma 2, smooth muscle)
- ADAP2 (ArfGAP with dual PH domains 2)
- ADTRP (androgen dependent TFPI regulating protein)
- AKTIP (AKT interacting protein)
- ARHGAP10 (Rho GTPase activating protein 10)
- ARHGAP24 (Rho GTPase activating protein 24)
- ARHGEF26 (Rho guanine nucleotide exchange factor 26)
- ATG7 (autophagy related 7)
- ATP8B2 (ATPase phospholipid transporting 8B2)
- BAHCC1 (BAH domain and coiled-coil containing 1)
- BFSP1 (beaded filament structural protein 1)
- BIK (BCL2 interacting killer)
- C11orf68 (chromosome 11 open reading frame 68)
- CACNA2D2 (calcium voltage-gated channel auxiliary subunit alpha2delta 2)
- CCDC9 (coiled-coil domain containing 9)
- CDH10 (cadherin 10)
- CORT (cortistatin)
- COX6A2 (cytochrome c oxidase subunit 6A2)
- CXXC4 (CXXC finger protein 4)
- CYP26A1 (cytochrome P450 family 26 subfamily A member 1)
- CYP4F11 (cytochrome P450 family 4 subfamily F member 11)
- CYP7B1 (cytochrome P450 family 7 subfamily B member 1)
- EMSY (EMSY transcriptional repressor, BRCA2 interacting)
- FBRS (fibrosin)
- FBXO31 (F-box protein 31)
- FGF23 (fibroblast growth factor 23)
- FLCN (folliculin)
- GBF1 (golgi brefeldin A resistant guanine nucleotide exchange factor 1)
- GIT1 (GIT ArfGAP 1)
- GLS2 (glutaminase 2)
- GNA13 (G protein subunit alpha 13)
- GNG3 (G protein subunit gamma 3)
- GPATCH3 (G-patch domain containing 3)
- GPX2 (glutathione peroxidase 2)
- GRTP1 (growth hormone regulated TBC protein 1)
- H3C2 (H3 clustered histone 2)
- H4C6 (H4 clustered histone 6)
- HAMP (hepcidin antimicrobial peptide)
- HLA-DRB1 (major histocompatibility complex, class II, DR beta 1)
- HPS6 (HPS6 biogenesis of lysosomal organelles complex 2 subunit 3)
- HSPB6 (heat shock protein family B (small) member 6)
- KCNK12 (potassium two pore domain channel subfamily K member 12)
- KCNS1 (potassium voltage-gated channel modifier subfamily S member 1)
- KLHL25 (kelch like family member 25)
- KREMEN2 (kringle containing transmembrane protein 2)
- LHX1 (LIM homeobox 1)
- LLPH (LLP homolog, long-term synaptic facilitation factor)
- LRP3 (LDL receptor related protein 3)
- LRRC20 (leucine rich repeat containing 20)
- LTBP2 (latent transforming growth factor beta binding protein 2)
- LYRM9 (LYR motif containing 9)
- MACO1 (macoilin 1)
- MAGI1 (membrane associated guanylate kinase, WW and PDZ domain containing 1)
- MAN2C1 (mannosidase alpha class 2C member 1)
- MBTPS2 (membrane bound transcription factor peptidase, site 2)
- MRM1 (mitochondrial rRNA methyltransferase 1)
- MTA2 (metastasis associated 1 family member 2)
- MTNAP1 (mitochondrial nucleoid associated protein 1)
- MTSS2 (MTSS I-BAR domain containing 2)
- MUC3B (mucin 3B, cell surface associated)
- MXD3 (MAX dimerization protein 3)
- NNAT (neuronatin)
- OR2F1 (olfactory receptor family 2 subfamily F member 1)
- PDE6B (phosphodiesterase 6B)
- PDE8B (phosphodiesterase 8B)
- PDK4 (pyruvate dehydrogenase kinase 4)
- PGBD5 (piggyBac transposable element derived 5)
- PIGQ (phosphatidylinositol glycan anchor biosynthesis class Q)
- PIM2 (Pim-2 proto-oncogene, serine/threonine kinase)
- PPIP5K1 (diphosphoinositol pentakisphosphate kinase 1)
- PRAMEF10 (PRAME family member 10)
- PTPN14 (protein tyrosine phosphatase non-receptor type 14)
- PTPN9 (protein tyrosine phosphatase non-receptor type 9)
- RAB3IL1 (RAB3A interacting protein like 1)
- RLF (RLF zinc finger)
- RNF126P1 (ring finger protein 126 pseudogene 1)
- SCN10A (sodium voltage-gated channel alpha subunit 10)
- SETD1A (SET domain containing 1A, histone lysine methyltransferase)
- SGCE (sarcoglycan epsilon)
- SLC8B1 (solute carrier family 8 member B1)
- TAOK1 (TAO kinase 1)
- TARP (TCR gamma alternate reading frame protein)
- TCHH (trichohyalin)
- TET3 (tet methylcytosine dioxygenase 3)
- TICAM1 (TIR domain containing adaptor molecule 1)
- TMEM120B (transmembrane protein 120B)
- TRDMT1 (tRNA aspartic acid methyltransferase 1)
- TRMT9B (tRNA methyltransferase 9B (putative))
- TTLL1 (TTL family tubulin polyglutamylase complex subunit L1)
- UNC119 (unc-119 lipid binding chaperone)
- UPK3B (uroplakin 3B)
- URM1 (ubiquitin related modifier 1)
- VASH2 (vasohibin 2)
- WARS2 (tryptophanyl tRNA synthetase 2, mitochondrial)
- WNT10B (Wnt family member 10B)
- ZBTB25 (zinc finger and BTB domain containing 25)
- ZDHHC14 (zDHHC palmitoyltransferase 14)
- ZNF205 (zinc finger protein 205)
- ZNF747 (zinc finger protein 747)

Gene set: isradipine-6508
